# PRC_Partial Depletion_GDS3531_563_human_U2OS cells

Organism: Homo sapiens
Source: Harmonizome dataset GEO Signatures of Differentially Expressed Genes for Gene Perturbations
Set type: gene perturbation
Association: gene-gene associations by differential expression of gene A following perturbation of gene B
Measurement: gene expression by microarray

Increased expression (216):
ACSM6, AGPAT5, AKR1C6P, AMPD2, ARHGAP40, ARHGDIB, ARHGEF10, ARHGEF7-IT1, ARID5B, ARL16, BSN, CACNA2D1, CACNG1, CASP1, CBLC, CBLL2, CCDC62, CCL22, CCNB3, CD163L1, CDKL4, CENPI, CETN4P, CIRBP, CITED2,
CLCF1, CLEC4D, CLIC3, CNOT6L, CNOT7, CNTNAP1, COL16A1, COL8A1, COLGALT1, CORO2A, CPB1, CRK, CST6, CTSB, CXorf51B, DCBLD1, DCBLD2, DCLK3, DDIT4, DDRGK1, DENND2A, DNAH9, DNM3, EDN1, EDN3,
EIF4EBP3, ENG, EP400P1, EPCAM, ETS1, F2RL2, FAM171A1, FAT1, FAT2, FBN2, FBXL18, FBXO4, FDFT1, FRAS1, FRMD5, GAB3, GAL3ST1, GEMIN4, GJC2, GLOD4, GLRB, GP6, GPR119, GPR142, GPR37L1,
GPRC5A, GSTK1, GULP1, HAPLN1, HCN3, HMGB2, IGFBP7, IGLON5, IL21, INTS10, IRX4, IZUMO2, KAT6A, KIN, KLK5, KLK6, KPRP, KRT17P5, KRT76, LCTL, LFNG, LINC00106, LINC00226, LINC01081, LIPN,
LOC100128059, LOC100128922, LOC100130268, LOC101927516, LOC101928150, LOC102724874, LRRN1, LYPD6B, MAN1B1, MAP3K1, MAP3K10, MARCHF10, MAT1A, MBTD1, MEIS2, MIR181A2HG, MN1, MRPL41, MT3, MT4, MYL2, MYO1C, N4BP2L1, NBPF10, NDUFB2,
NEIL2, NEK6, NFKBID, NIBAN2, NMT2, NSMF, NTM, OCIAD2, OR13F1, OR2B11, OR8D2, PABIR1, PALM2AKAP2, PBLD, PCDHB5, PCM1, PCSK9, PDGFRL, PELI1, PHLDA1, PLAC8, PLCXD1, POMZP3, PPP2R3C, PRAG1,
PRAP1, PRKAB1, PTPRJ, QRFPR, RC3H2, RGS7, RGS9BP, RIPOR2, RNASET2, RNF208, RTP2, SCG5, SEMA3A, SEMA3F, SERPINH1, SHBG, SIM2, SIRPA, SLC18A2, SLC1A3, SLC23A3, SLC25A32, SLC25A37, SLC28A1, SLC2A4RG,
SLC2A8, SLC33A2, SLC35D3, SMAD5-AS1, SNORD16, SOAT2, SPCS3, SPO11, SPTAN1, SPTLC3, STATH, STEAP4, STX10, SULT1A2, SYP, TAPBPL, TAS2R14, TASP1, TCN1, TIMP2, TLCD3A, TM4SF18, TMEM232, TMEM45A, TMEM94,
TNP1, TPRKB, TRMT61A, TUSC3, TXNIP, TYRO3, UGT2B15, VASN, VEGFC, WDR24, WNT7B, YWHAE, ZFP82, ZNF585B, ZSCAN18, ZXDB

Decreased expression (260):
AADAC, ABCB1, ACOT7, ACSF3, ADAM3A, ADAMTS17, AFP, AK4, AKR1C3, ALDOC, ALPL, AMTN, ANGPTL1, AOX2P, APOBEC3B, ARMCX2, ARPC2, ASNS, ATOH8, ATP6V1A, ATP6V1D, AURKB, AWAT1, BCYRN1, BHLHE40,
BMI1, BMP7, C1QBP, C8G, CA2, CABP1, CAMK1, CAMK2N1, CBS, CBX7, CCL2, CCL26, CDC50B, CDKN3, CECR3, CEP152, CERKL, CHID1, CHRNB1, CLDN7, COBLL1, COL6A3, COPS3, COX17, CPO,
CPXM1, CSF3R, CSMD3, CTDSP2, CTSE, CXCL14, CYB5R3, DDX25, DEFA5, DNAJB7, DPYSL3, DSCC1, DYDC2, E2F2, ECEL1, EEF1A2, EGR1, ELANE, ENC1, EPB41L3, EPHX4, ETV5, FAM187B, FDX1, FIGNL1,
FIZ1, FKBP4, FLJ44635, FMR1-AS1, FUT4, FXYD6, GALP, GFPT2, GMFB, GP9, GPR143, GPRC5D, GRIA2, GRM7-AS3, H1-2, H2AC18, H2AC20, H2AC6, H2AJ, H2BC11, H2BC12, H2BC21, H2BC4, H2BC6, H3C10,
H3C4, H4C14, H4C5, H4C8, HBZ, HEATR3, HIF3A, HLCS, HMX2, HOXC8, HSP90AB1, IFNA5, IGLL1, IGSF3, IRF8, JOSD1, JPH3, JUNB, KISS1, KLF2, KLHL11, KRT34, KRT75, KRTAP10-2, KRTAP13-3,
LAD1, LAMB2P1, LBX1, LDB1, LILRA6, LINC01398, LOC101927907, LOC102723320, LOC338694, LRRC31, LRRC73, LRTM1, LSAMP, LTBP2, LYSMD2, MAGEA4, MAPK6, MARCO, MATN4, MFAP3, MFAP5, MICAL2, MIEF1, MLPH, MMP21,
MPZL2, MPZL3, MRPL42P5, MS4A10, MT1B, MTHFD2, MTMR14, MTPN, MYEOV, MYLK, MYO1F, NAA38, NAPG, NCDN, NDRG1, NEFL, NFATC2IP, NOS1AP, NR2F1-AS1, NSF, NSRP1, NUP88, NXPH1, NXPH2, OAF,
OLFM1, OR11H4, OR2H2, OR2L3, OR2W5, OR5K3, OSTM1-AS1, PAGE2B, PCDH15, PCOLCE, PDYN, PECAM1, PELI2, PHLDB3, PI3, PIMREG, PLAAT1, PNMA3, POFUT4, PPP4C, PRAME, PRTFDC1, RAB15, RALYL, RBP1,
RGR, RRAGD, RSAD2, RSPH9, S100A4, S100A6, SAXO1, SCML1, SDHAP3, SEMA5A, SEMA6D, SH2D7, SLC26A8, SLC2A7, SLC45A2, SLC75A1, SLC9A8, SLCO2A1, SMIM43, SNX29, SPANXD, SPN, SPPL2A, STK32C, STX18,
SULT1C2, SUN2, SUSD4, SWT1, SYS1-DBNDD2, TACSTD2, TCEAL2, TCF4, TGFBI, THOC1, TMEM14EP, TMEM214, TMPRSS3, TMSB15A, TNFRSF14, TOMM22, TRPV1, TSPAN19, TUBA3E, TUBB2B, UBA6, UBE2K, UGT8, USP17L5, VAMP5,
VCY1B, VTN, YBX2, ZBTB45, ZNF257, ZNF354A, ZNF488, ZNF563, ZP1, ZPBP

Study: GDS3531
Link: http://www.ncbi.nlm.nih.gov/geo/query/acc.cgi?acc=GDS3531
